Organism: Homo sapiens
Source: Harmonizome dataset CMAP Signatures of Differentially Expressed Genes for Small Molecules
Set type: small molecule perturbation
Association: gene-small molecule associations by differential expression of gene following small molecule perturbation
Measurement: gene expression by microarray

Increased expression (100):
ELP6, SNAPC3, MXD4, DNMT3A, BTG2, HEXIM1, ZNF277, BIRC7, GRIK5, CAMK2G, XRCC3, MAGOH2P, EXOC7, IGLJ3, DIXDC1, RAB3D, COL5A1, LINC00115, BMP2K, TAOK1, SZT2, PLPPR1, SCGB2A2, TRPC1, C2CD2L,
OVOL1, MYO1B, MMP14, PRDM2, WDFY3, IKBKB, FMOD, KRT6B, CDC42, EVA1B, NRGN, ARHGDIA, SHANK2, HNRNPA3P1, GRK5, PMS2P3, MFNG, RHEB, ZNF423, ADAP2, ENTREP1, ELSPBP1, MLLT10, MIR622, CEACAM6,
NR3C1, STRN, TRMO, DPYSL4, SPAM1, IFT54, ICAM1, IGFBP5, FBXL6, APBB2, CASP10, SCAI, DAPK3, INCENP, STYK1, STK24, EPN2, BORCS6, RHOBTB2, TCP11L1, MYL10, PRSS53, CFLAR, SEMA4D, CALML3,
CSF1, DUSP10, CYP3A4, PSD4, SERPINF1, E2F5, KLHL20, VGF, BATF3, AGFG2, RGS12, NF2, SURF1, CD40, BIN1, EML3, NUP50, SERPINA5, B3GNT3, POLR2J4, ERN2, PCDHGA10, ZNF136, ZFTRAF1, AMPD3

Decreased expression (99):
ABLIM3, ADRA2C, ANKZF1, ARHGAP10, ATP8B2, B4GALT2, BAK1, BBS1, BCL2L13, BCL2L2, BCORL1, BFSP1, BICRA, CEP131, CEP70, CEP72, CHML, CHRM3, CIAO3, CIC, CILK1, CINP, CISH, CLCN2, CLSTN1,
COL9A2, CRBN, DDX6, DGKD, ECHDC2, EOGT, FAM111A, FBP1, FBXO31, FOXRED2, FPGS, FSD1, GALK1, GDAP1, GSTM2, GTF3C5, H2BC11, HINFP, HIRA, IL17RA, IP6K1, ITPRID2, KCTD7, KLHL36, KRT13,
LAMB2, LIN7A, LINC00339, LRIG1, LRP5L, LZTR1, MAPKBP1, MGC12488, NABP2, NEAT1, NECTIN2, NEIL3, PACSIN3, PAQR4, PAQR6, PCBP4, PHC1, PLEKHM2, PMEPA1, PTK6, RGL2, RHPN1-AS1, RIGI, RNASEL, RNF126P1,
RNF2, SDAD1, SH2B3, SIRT2, SIRT6, SKA1, SLC25A22, SLC46A3, SLCO4A1, SMPD2, STBD1, TARP, TIMM50, TRPM4, TWF2, UBQLN4, VEGFC, WDCP, WDR47, XRCC1, ZFHX3, ZNF350, ZNF365, ZNF552

Set: flumetasone-3410
